# Cabozantinib (S-malate)_KATO III

Organism: Homo sapiens
Source: Harmonizome dataset Tahoe Therapeutics Tahoe 100M Perturbation Atlas
Set type: drug perturbation
Association: gene-drug perturbation associations by differential expression of gene following drug perturbation
Measurement: gene expression by RNA-seq

Cabozantinib (S-malate) perturbation in KATO III cell line (Tahoe Therapeutics)

Increased expression (100):
FGFR2, NUPR1, AGAP1, SYNE2, DSPP, VEGFA, RAD51B, TMC5, PRELID2, RNF213, RALGAPA2, MBNL2, ARID5B, PTPRK, TNS3, B2M, ATF7IP2, TMEM45B, FAAH2, N4BP2L2, IMMP2L, HLA-B, MACROD2, ARHGEF12, HLA-A,
CDK19, ARHGAP32, CAPN5, SRRM2, ZNF292, EXOC4, FOXP1, NAALADL2, RUNX1, HKDC1, BCAS3, MYH9, FRY, APLP2, DNM2, RAB40B, TXNIP, TNRC6B, BBS9, NUMA1, PRKN, ZKSCAN1, PRSS3, FOSL2, ATXN1,
NFE2L1, CLDN4, CNKSR3, KLHL29, SORBS2, PHF3, AUH, ELF3, EIF2AK2, RBM47, ALPK1, MUC1, ATF5, RNF145, GFPT1, SNTB1, PCBP2, LURAP1L, CAMK2D, TRIM2, SETD5, MACC1, EPB41, ATRX, NBR1,
NCOR2, FTH1, TBC1D5, ZMYND8, PHC3, LCN2, ATP9A, SCAPER, EEIG1, SSH2, ATM, KLF3, GNGT1, NEDD4L, ERBB3, PCM1, MYO9A, NDRG1, KIF16B, PLCB1, KLHL24, ERN1, FOXN3, LDLRAD4, MECOM

Decreased expression (100):
- HSPA5 (heat shock protein family A (Hsp70) member 5)
- CEMIP (cell migration inducing hyaluronidase 1)
- HSP90B1 (heat shock protein 90 beta family member 1)
- GMDS (GDP-mannose 4,6-dehydratase)
- EMP1 (epithelial membrane protein 1)
- CEACAM6 (CEA cell adhesion molecule 6)
- ANXA2 (annexin A2)
- LMO7 (LIM domain 7)
- AGR2 (anterior gradient 2, protein disulphide isomerase family member)
- KRT18 (keratin 18)
- HSD17B12 (hydroxysteroid 17-beta dehydrogenase 12)
- EZR (ezrin)
- FLNB (filamin B)
- CTNNB1 (catenin beta 1)
- EHBP1 (EH domain binding protein 1)
- FAT1 (FAT atypical cadherin 1)
- KRT8 (keratin 8)
- TXNRD1 (thioredoxin reductase 1)
- HSP90AA1 (heat shock protein 90 alpha family class A member 1)
- GPRC5A (G protein-coupled receptor class C group 5 member A)
- ITGA2 (integrin subunit alpha 2)
- HSP90AB1 (heat shock protein 90 alpha family class B member 1)
- ATP1B1 (ATPase Na+/K+ transporting subunit beta 1)
- ASPH (aspartate beta-hydroxylase)
- ACTN4 (actinin alpha 4)
- CALM2 (calmodulin 2)
- S100A6 (S100 calcium binding protein A6)
- ANLN (anillin, actin binding protein)
- SLC7A11 (solute carrier family 7 member 11)
- BCL2L1 (BCL2 like 1)
- TPT1 (tumor protein, translationally-controlled 1)
- MYOF (myoferlin)
- RRBP1 (ribosome binding protein 1)
- ABCC3 (ATP binding cassette subfamily C member 3)
- PDIA4 (protein disulfide isomerase family A member 4)
- CAPN8 (calpain 8)
- PDIA3 (protein disulfide isomerase family A member 3)
- ECT2 (epithelial cell transforming 2)
- FNDC3B (fibronectin type III domain containing 3B)
- TAX1BP1 (Tax1 binding protein 1)
- CLTC (clathrin heavy chain)
- S100A10 (S100 calcium binding protein A10)
- ZFAND3 (zinc finger AN1-type containing 3)
- RAB1A (RAB1A, member RAS oncogene family)
- RBM39 (RNA binding motif protein 39)
- HNRNPA2B1 (heterogeneous nuclear ribonucleoprotein A2/B1)
- MORF4L2 (mortality factor 4 like 2)
- CD55 (CD55 molecule (Cromer blood group))
- SPTBN1 (spectrin beta, non-erythrocytic 1)
- TPM4 (tropomyosin 4)
- CANX (calnexin)
- YWHAZ (tyrosine 3-monooxygenase/tryptophan 5-monooxygenase activation protein zeta)
- PTPRN2 (protein tyrosine phosphatase receptor type N2)
- MYO6 (myosin VI)
- YWHAE (tyrosine 3-monooxygenase/tryptophan 5-monooxygenase activation protein epsilon)
- GOLGA4 (golgin A4)
- ITGB1 (integrin subunit beta 1)
- IGF2BP2 (insulin like growth factor 2 mRNA binding protein 2)
- DDX5 (DEAD-box helicase 5)
- TOP1 (DNA topoisomerase I)
- TES (testin LIM domain protein)
- SLCO1B3 (solute carrier organic anion transporter family member 1B3)
- KDM3A (lysine demethylase 3A)
- ITGA6 (integrin subunit alpha 6)
- SNX9 (sorting nexin 9)
- SLC38A1 (solute carrier family 38 member 1)
- ACACA (acetyl-CoA carboxylase alpha)
- GAPDH (glyceraldehyde-3-phosphate dehydrogenase)
- LRRFIP1 (LRR binding FLII interacting protein 1)
- WWC1 (WW and C2 domain containing 1)
- HM13 (histocompatibility minor 13)
- ARL6IP1 (ARL6 interacting reticulophagy regulator 1)
- ASAP2 (ArfGAP with SH3 domain, ankyrin repeat and PH domain 2)
- ACTG1 (actin gamma 1)
- ARHGAP26 (Rho GTPase activating protein 26)
- MACF1 (microtubule actin crosslinking factor 1)
- CALU (calumenin)
- GARS1 (glycyl-tRNA synthetase 1)
- SCD (stearoyl-CoA desaturase)
- H1-0 (H1.0 linker histone)
- COPB2 (coat protein complex I subunit beta 2)
- PRKCA (protein kinase C alpha)
- CDK6 (cyclin dependent kinase 6)
- SERPINB1 (serpin family B member 1)
- DLG1 (discs large MAGUK scaffold protein 1)
- TMSB10 (thymosin beta 10)
- KRT19 (keratin 19)
- PPFIA1 (PPFI scaffold protein A1)
- MAML2 (mastermind like transcriptional coactivator 2)
- DNAJC3 (DnaJ heat shock protein family (Hsp40) member C3)
- KIF5B (kinesin family member 5B)
- HSPD1 (heat shock protein family D (Hsp60) member 1)
- CCDC47 (coiled-coil domain containing 47)
- TGFBR2 (transforming growth factor beta receptor 2)
- ANXA1 (annexin A1)
- RAB2A (RAB2A, member RAS oncogene family)
- YWHAB (tyrosine 3-monooxygenase/tryptophan 5-monooxygenase activation protein beta)
- IARS1 (isoleucyl-tRNA synthetase 1)
- ROCK2 (Rho associated coiled-coil containing protein kinase 2)
- ERRFI1 (ERBB receptor feedback inhibitor 1)
